Organism: Homo sapiens
Source: CM4AI KOLF21J CRISPRi Gene Perturbation Atlas, Harmonizome

Up-regulated genes (184):
DRD5, FGR, PCDH8, ALDH3B2, ADAM2, PCDHGA3, DSC1, PLVAP, NOTUM, OR51L1, CPA2, PDZRN4, OR56A3, CRYZ, NEK1, RASSF10, ZNF793, KIF4B, ITGAV, MAB21L3, SLC30A4, SNAP91, GDF10, TGM6, MAP3K19,
CLEC2B, PNPLA7, GJB1, MUC17, SSMEM1, ING1, LCP2, CSRNP2, ZSWIM7, KCNK3, POU3F4, UBE2U, APOL6, C6orf58, PPY, PMIS2, PLEKHG7, FAM76B, BARX2, NEU4, TCAF2, SMG1, NPAP1, SPHKAP, ABCC3,
PTGDR, MYPN, TPPP3, TP53INP2, KRT86, NT5C3B, YEATS2, ICA1, DDN, GNA15, TRMT10A, ACADL, DHRS9, CCR3, CAPN12, GCSAML, LST1, CCDC83, FGF16, SMOC2, NFATC3, S100B, SMIM22, CST11, DHH,
ISL2, SRL, CHI3L2, FAM228A, S100A5, HTR2A, TUBA4B, COL17A1, CIMIP2A, MEP1B, TAX1BP1, LYZ, RTP3, GATA1, SKIC8, PLA2G12B, SPMAP2L, NR2F1, PFAS, CHEK1, SLC45A2, NMBR, NUTM2A, RHOXF2B, APOC2,
ZMYND15, MRPS9, ATP4B, CCDC85B, GLOD5, FZD2, PSORS1C1, APOBEC3H, MPL, LRRC70, REG4, GOLGA6D, IRGQ, CARD9, PLAA, ISLR, UBQLNL, DRD2, PADI1, GOLGA7B, ALDH3A1, SEL1L2, CIB3, OR56B1, CST7,
POU4F3, SMARCC2, CLK1, RBP4, PRRX1, RRAGC, SPDEF, XKR3, PPP1R14C, ETDA, MMP12, ITK, GOLM2, UCP1, BATF2, SLC23A3, CSNK2A3, EBF2, FBXW9, FAM222A, TSSK4, ANKRD30B, TBX22, CFHR3, TUBA3D,
KCNK9, GP1BB, MYORG, OOSP3, FATE1, P2RY8, PRRT1B, MAS1, EZHIP, CIMIP2C, ZMAT2, GJC2, SLC39A2, ZNF467, SLC6A12, CES4A, SPANXC, TGM3, ACVR2B, SPATA46, SPN, HASPIN, SDSL, NAA40, BFSP2,
ZNF541, SCRT2, MAB21L2, SFTPC, PDE6A, FOXC1, ST8SIA4, MSLN, ACBD4

Silenced gene: FAM200C
